Organism: Homo sapiens
Source: Harmonizome dataset NIBR DRUG-seq U2OS MoA Box Gene Expression Profiles
Set type: drug perturbation
Association: gene-drug perturbation associations by differential expression of gene following drug perturbation
Measurement: gene expression by RNA-seq

Increased expression (18):
MT2A SCNN1A SERPINE1 BEX2 MT1E SAA2 CST3 MYL2 GMPR PHACTR3 CLPTM1L CRYAB PER1 TMSB10 HSPB1 FN1 PTPMT1 DDIT4

Decreased expression (15):
- IGFBP5 (insulin like growth factor binding protein 5)
- KRT17 (keratin 17)
- LDB2 (LIM domain binding 2)
- TMSB4X (thymosin beta 4 X-linked)
- AFF1 (ALF transcription elongation factor 1)
- ZNF703 (zinc finger protein 703)
- S100A2 (S100 calcium binding protein A2)
- UNKL (unk like zinc finger)
- WNT11 (Wnt family member 11)
- CPA4 (carboxypeptidase A4)
- IER3 (immediate early response 3)
- MAB21L4 (mab-21 like 4)
- TPM1 (tropomyosin 1)
- CNOT3 (CCR4-NOT transcription complex subunit 3)
- VPS11 (VPS11 core subunit of CORVET and HOPS complexes)

Gene set: AB-17-DF74_10uM
Dose=10uM, Monoacylglycerol Lipase Inhibitor 21, Monoacylglycerol Lipase inhibitor targeting MGLL (Novartis, 78209996)
Link: https://pubchem.ncbi.nlm.nih.gov/compound/78209996
